Gene set: BRD-K12340493
Species: Homo sapiens
Database: Harmonizome dataset LINCS L1000 CMAP Chemical Perturbation Consensus Signatures
Set type: small molecule perturbation
Association: gene-small molecule associations by differential expression of gene following small molecule perturbation
Measurement: gene expression by L1000 assay

Increased expression (254):
SLC13A4, GTF3C5, ZNRF4, HCG9, ANGPTL8, HNF1B, SYT13, DAG1, ZMAT3, IGFBP2, DSG3, ARTN, CTSD, PLXNB1, RARG, EXTL3, ALPP, IL12RB1, LMNB1, SLC6A11, TRPV4, F11, TGM5, OR2H1, NNMT,
CHRM4, DDB2, SRSF4, HMGCL, KMT2D, PEX2, TEC, ZC3H13, TRIM22, CNTFR, PTPN2, MGAT3, PHLDA3, SOX17, PTPRU, LOXL1, PDS5A, MAPK8IP1, CC2D1A, BRD7, OXT, SMARCE1, TTPAL, SCN10A, NECTIN1,
C8B, IRF4, PRRC2A, HROB, PRRG3, MOB1A, FDXR, SCNN1A, PRPF31, SPON1, EMX1, SLC6A2, PAX1, PROS1, ITGB8, ITGB7, DCAF15, TMSB4Y, GJA3, KLK8, IHH, CSK, LIG1, HTR3B, CARTPT,
TUBA3D, CLDN9, NRBP1, THOC1, TUBA8, PCDHB12, PRMT2IP, PAK4, EIF2S1, C4BPA, WT1-AS, WARS2, NCR2, GJA8, TMPRSS6, AHNAK2, ZNF701, DHX38, ATG3, INHBB, TAF6L, C14orf93, PRKACA, EPS8L2, CR1,
ARFGEF1, ZIM2, DOCK6, SEMA3B, PTHLH, PADI3, MTDH, GPR107, PDYN, PSMD5, EPO, DDX52, PNMA1, SMARCB1, NAB1, ELAC2, SEH1L, LRRC41, MMP14, SERPINB13, GPR68, RASL12, SOX2, IFI16, GML,
PPP1R16B, ZNF337, LTA, PMS2P4, PTPN6, NDUFV2, PDE6G, SP140, SFTPC, SLPI, KCNK15, BAX, ANKRD53, CES1, PFKFB1, CD70, KANSL3, SLC35C1, PLEKHA4, WT1, UPB1, INPP5D, PCDHA3, SNED1, RARRES2,
SBNO2, TNFRSF8, PLD2, GPSM2, ACTB, IL36A, GCKR, SUCLA2, TARS2, BAAT, HTR1B, DHX34, TP73, TMEM176B, BARX2, FAAP24, PODNL1, CHRNB2, POTEKP, MATN1, ITIH1, POLL, CELP, DUSP11, KNG1,
TGM1, FOXA2, SSTR4, GRM4, ALOXE3, PYGB, CBX2, MMP19, SUPT6H, PARP1, CDK5RAP2, BCAT2, ARL4D, APOBEC3F, TACR3, SLC67A1, NPR1, C8G, AURKB, AOC1, SYMPK, SOX21, SMARCA5, BMP10, XRCC3,
GAS8-AS1, MCC, BAK1, ZYX, KLK10, ASCC3, TOP6BL, IL22, GAB2, HP, P2RX3, PLA2G2E, GRP, AGPAT2, ASRGL1, CH25H, HPS6, SERPINA10, SLC34A2, CAPZA1, VTN, CD226, CNOT3, TYMS, CDX4,
GFM1, DHX30, TRAF4, NDST1, EBI3, LMTK2, IGF1, CELSR2, FETUB, SLAMF7, DDX51, SERPINA5, SLC22A7, ERN1, GP9, IBA57, KLK11, EXD3, MAP4K1, SERPINE1, MRPL41, KCNK5, PTGIR, KLK7, HOXD11,
ABCF2, EXOSC7, MMP10, BMP15

Decreased expression (177):
PYCR1, CROCCP2, AZGP1P1, EGOT, EIPR1, ZNF37BP, ZFX, LITAF, SLCO1C1, G6PC2, ASMT, TCEAL9, ACO1, KLF9, TZMP1, ADAM22, DNASE2B, NFE2L2, GABRB1, ACOX3, APBA2, GPR85, MGAT4A, CPLX2, DAP,
NOP10, PIN4, LILRA2, SMPDL3A, IL1RAPL1, SDR39U1, SCAPER, GALK2, ARMCX1, CFAP44, PDK2, ABCB7, OAT, SNX3, AHCYL2, GCNT2, LDAF1, MGAT4C, ERO1B, FAM234B, CD160, PTER, HINFP, GLA, CCDC82,
TMEM254, COX6A1, RNF17, ACTR3B, GNA12, TRMT2B, SPACA1, RPL23AP7, MINAR1, HMGN5, MAGEB2, TXLNG, BTD, IQGAP2, CWH43, SOAT1, RPL34, FAM114A1, NDUFA1, DCAF17, USP36, BCS1L, MTCH1, PIAS1, ESRRG,
SOX11, FAM117A, CASD1, ASB9, ZNF331, MAPK1, SH3BGRL, LONRF3, ATP1B2, TAAR3P, ARSB, KCNAB1, APTX, KLRG1, NIN, NDUFB2, NPL, EGF, SLC37A4, COCH, EPHX2, CACYBP, TOX3, UQCRH, CRELD2,
GNA11, ACADSB, HSPA1A, LYZ, SLC22A4, SLC12A3, NUDT7, FYB1, USPL1, POLE, UBR2, GGA1, CEP290, THSD7A, TNFAIP3, ERI2, MUTYH, ALDH2, FZD7, GPR65, BLVRB, LTA4H, CD9, CROT, IL10RA,
MTARC1, ART3, KLRB1, PFKFB2, NR3C2, PPARGC1A, SCN3A, GAK, ODAM, LIMCH1, KCTD5, COQ7, SLC9A5, CASP9, CSRP2, NTAN1, ITGAM, PLBD1, FOXO3, GSAP, MYF5, COX8A, FOS, WWOX, CNNM4,
CC2D2B, KDM4C, CTSK, ZNF518A, ARHGAP25, HLA-DMA, LTF, CA4, PAPPA2, RABGAP1L, UPF3A, XKR8, HLA-DMB, IKBKE, RPS28, HAUS3, MERTK, CENPI, UBB, NXPH4, SLC4A4, MTMR12, GNE, CSF3R, PRPS1,
MAPK10, H2AC8
